Gene list: BRD-K68174511_torin-2_MDAMB231_3_h_3.33_um
Species: Homo sapiens
Database: Harmonizome dataset LINCS L1000 CMAP Signatures of Differentially Expressed Genes for Small Molecules
Set type: small molecule perturbation
Association: gene-small molecule associations by differential expression of gene following small molecule perturbation
Measurement: gene expression by L1000 assay

Increased expression (106):
1060P11.3, ADD3, AKR1B10, AKR1C3, ANKRD10, ANXA4, ARID4B, ARL4C, ASS1, ATF3, ATF4, AURKB, BHLHE41, C1S, CBLB, CCNG2, CD200, CD55, CDC25B, CDH1, CDKN1B, CDKN1C, CFD, CHEK2, COQ8A,
CREM, CTSK, DCN, DDIT3, DDIT4, DEPP1, DHRS3, DLK1, DOK5, DSP, DUSP4, EFNA1, ENPP2, FNBP4, GDF15, GLDC, GOLGA8A, GPRC5B, GRB10, HBP1, HLA-DQA1, HSPBAP1, IFITM1, IFRD1, IGFBP5,
IL1R1, ISLR, ITPR3, KDM3A, KHDC4, KIAA0753, KIF14, KLF6, KLHL24, KRT81, LACTB2, LGALS4, LPIN1, MFAP5, MX2, MXRA5, N4BP2L1, N4BP2L2, NEB, NFIB, NPC1, NR3C1, NR4A3, NUPR1, PDE4DIP,
PHF11, PIK3C3, PLAGL1, PRUNE2, RARRES1, RETREG1, RGS16, RIOK3, RSRC2, RSRP1, SEL1L3, SELENOP, SERPINF1, SERPING1, SLC5A3, SMPDL3A, SNHG32, STC1, STX1A, SULT1C2, TAF1D, TBC1D15, TM4SF4, TMT1A, TNFAIP6,
TPD52, TSC22D3, UCHL1, VEGFA, WSB1, ZNF292

Decreased expression (89):
ADO, ALCAM, ALOX5AP, ANO1, AREG, ARHGDIB, ATXN1, BCL6, BDNF, BEX3, BMP2, BMP4, CADM1, CAMK2N1, CAV2, CBR3, CCDC85B, CCND1, CDC25A, CDC42EP3, CKAP4, CX3CR1, DKK1, DUSP6, DUSP7,
EGR1, F2R, F3, FHL1, FOLR1, FOSL1, FOXC1, FST, FXYD3, FZD7, GASK1B, GATA3, HMGCS2, HSD17B6, IKZF1, ITGAM, JAG1, KRT23, LAPTM5, LEPROTL1, LRRN3, LTF, MAOA, MCL1, MFAP3L,
MICAL2, MMP9, MNDA, MYBL1, NAV3, NETO2, NKX3-1, NR2F2, NTRK2, OXTR, PCDH7, PFN2, PHLDA1, PHLDA2, PSME3, RAC2, RHOBTB3, RRS1, RTN1, S100A12, S100A8, SACS, SCGB2A2, SERPINA1, SERTAD2,
SGK1, SMURF2, SNAI2, SNAP25, SOBP, SOX9, TACSTD2, TGFB1, THAP11, TMEM158, USP46, VAMP3, VIPR1, WNT5A
